Gene set: CA-90-RU33_0.01uM
Species: Homo sapiens
Database: Harmonizome dataset NIBR DRUG-seq U2OS MoA Box Gene Expression Profiles
Description: Dose=0.01uM, 7-Cyclopentyl-2-((5-(4-(dimethylamino)piperidin-1-yl)pyridin-2-yl)amino)-7H-pyrrolo[2,3-d]pyrimidine-6-carbonitrile, CDK4 Inhibitors targeting CDK4 (Novartis, 44819306)
Link: https://pubchem.ncbi.nlm.nih.gov/compound/44819306
Set type: drug perturbation
Association: gene-drug perturbation associations by differential expression of gene following drug perturbation
Measurement: gene expression by RNA-seq

Increased expression (5):
BLVRB, RPLP1, PRR11, HSPB1, NDUFA3

Decreased expression (3):
- TAF9 (TATA-box binding protein associated factor 9)
- MAGEF1 (MAGE family member F1)
- SPNS1 (SPNS lysolipid transporter 1, lysophospholipid)
